Gene list: CPC006 MCF7 24H-trifluoperazine dihydrochloride-10.0
Species: Homo sapiens
Database: Enrichr library LINCS L1000 Chem Pert
Set type: genes differentially expressed after treatment with a drug or compound
Resource: https://clue.io/

Up-regulated or higher (28):
ABI2, ADH5, AK2, ARF6, ARID4B, CACYBP, CDC20, CEP76, CPNE3, DBP, DCPH1, DYRK1B, FERMT2, GHR, GPRASP3, HNRNPH2, IFT122, IGF1R, ITCH, KCND3, LHCGR, LMO4, NAXD, NOTCH1, NVL,
PODNL1, POP4, TCERG1

Down-regulated or lower (13):
ALDH6A1, APBA1, CYLD, CYP51A1, DMWD, DYRK2, GHRHR, LGI1, NIBAN1, NTRK2, PDE4DIP, PREPL, SLC14A2
